Gene set: BRD-A24396574_celastrol_PC3_24_h_1.11_um
Species: Homo sapiens
Database: Harmonizome dataset LINCS L1000 CMAP Signatures of Differentially Expressed Genes for Small Molecules
Set type: small molecule perturbation
Association: gene-small molecule associations by differential expression of gene following small molecule perturbation
Measurement: gene expression by L1000 assay

Increased expression (74):
- 1060P11.3
- AARS1 (alanyl-tRNA synthetase 1)
- ADGRG2 (adhesion G protein-coupled receptor G2)
- ASNS (asparagine synthetase (glutamine-hydrolyzing))
- ATF3 (activating transcription factor 3)
- ATF4 (activating transcription factor 4)
- AZGP1 (alpha-2-glycoprotein 1, zinc-binding)
- CA2 (carbonic anhydrase 2)
- CARS1 (cysteinyl-tRNA synthetase 1)
- CBLB (Cbl proto-oncogene B)
- CDKN1A (cyclin dependent kinase inhibitor 1A)
- CEMIP (cell migration inducing hyaluronidase 1)
- CHAC1 (ChaC glutathione specific gamma-glutamylcyclotransferase 1)
- CHI3L1 (chitinase 3 like 1)
- CLGN (calmegin)
- CLU (clusterin)
- CTH (cystathionine gamma-lyase)
- CYBRD1 (cytochrome b reductase 1)
- CYP1B1 (cytochrome P450 family 1 subfamily B member 1)
- DDIT3 (DNA damage inducible transcript 3)
- DDIT4 (DNA damage inducible transcript 4)
- DNAJC6 (DnaJ heat shock protein family (Hsp40) member C6)
- EGFR (epidermal growth factor receptor)
- ELOVL5 (ELOVL fatty acid elongase 5)
- ESRRG (estrogen related receptor gamma)
- FTL (ferritin light chain)
- GABARAPL1 (GABA type A receptor associated protein like 1)
- GABBR2 (gamma-aminobutyric acid type B receptor subunit 2)
- GABRE (gamma-aminobutyric acid type A receptor subunit epsilon)
- GARS1 (glycyl-tRNA synthetase 1)
- GATA3 (GATA binding protein 3)
- GCLM (glutamate-cysteine ligase modifier subunit)
- GLUL (glutamate-ammonia ligase)
- GNAI1 (G protein subunit alpha i1)
- H1-0 (H1.0 linker histone)
- H1-2 (H1.2 linker histone, cluster member)
- H2AC6 (H2A clustered histone 6)
- HERPUD1 (homocysteine inducible ER protein with ubiquitin like domain 1)
- HMOX1 (heme oxygenase 1)
- INSIG1 (insulin induced gene 1)
- ITGA5 (integrin subunit alpha 5)
- JARID2 (jumonji and AT-rich interaction domain containing 2)
- MAP1LC3B (microtubule associated protein 1 light chain 3 beta)
- MARCKS (myristoylated alanine rich protein kinase C substrate)
- NEAT1 (nuclear paraspeckle assembly transcript 1)
- NEFH (neurofilament heavy chain)
- NEFL (neurofilament light chain)
- NEFM (neurofilament medium chain)
- NFATC3 (nuclear factor of activated T cells 3)
- PCK2 (phosphoenolpyruvate carboxykinase 2, mitochondrial)
- PDGFA (platelet derived growth factor subunit A)
- PENK (proenkephalin)
- PHGDH (phosphoglycerate dehydrogenase)
- PROM1 (prominin 1)
- PSAT1 (phosphoserine aminotransferase 1)
- RAPGEF2 (Rap guanine nucleotide exchange factor 2)
- RHOBTB3 (Rho related BTB domain containing 3)
- RPL37A (ribosomal protein L37a)
- SCGB1D2 (secretoglobin family 1D member 2)
- SCGB2A2 (secretoglobin family 2A member 2)
- SERPINE1 (serpin family E member 1)
- SLC3A2 (solute carrier family 3 member 2)
- SLC7A1 (solute carrier family 7 member 1)
- SLC7A11 (solute carrier family 7 member 11)
- SLC7A5 (solute carrier family 7 member 5)
- SQSTM1 (sequestosome 1)
- STMN2 (stathmin 2)
- SYBU (syntabulin)
- TAC1 (tachykinin precursor 1)
- TGFBI (transforming growth factor beta induced)
- TRIB3 (tribbles pseudokinase 3)
- TXN (thioredoxin)
- VSNL1 (visinin like 1)
- YARS1 (tyrosyl-tRNA synthetase 1)

Decreased expression (47):
- ACTG2 (actin gamma 2, smooth muscle)
- ADGRL1 (adhesion G protein-coupled receptor L1)
- ASPN (asporin)
- ATM (ATM serine/threonine kinase)
- CA12 (carbonic anhydrase 12)
- CCNE2 (cyclin E2)
- CDC25A (cell division cycle 25A)
- CDK1 (cyclin dependent kinase 1)
- CEACAM5 (CEA cell adhesion molecule 5)
- CTSK (cathepsin K)
- CXCL1 (C-X-C motif chemokine ligand 1)
- DNAJC12 (DnaJ heat shock protein family (Hsp40) member C12)
- DUSP6 (dual specificity phosphatase 6)
- ERAP2 (endoplasmic reticulum aminopeptidase 2)
- ESR1 (estrogen receptor 1)
- ETV1 (ETS variant transcription factor 1)
- FARP1 (FERM, ARH/RhoGEF and pleckstrin domain protein 1)
- FBP1 (fructose-bisphosphatase 1)
- FHL1 (four and a half LIM domains 1)
- GPER1 (G protein-coupled estrogen receptor 1)
- GUCY1A1 (guanylate cyclase 1 soluble subunit alpha 1)
- H2AZ2 (H2A.Z variant histone 2)
- HLA-DQA1 (major histocompatibility complex, class II, DQ alpha 1)
- IGFBP3 (insulin like growth factor binding protein 3)
- LRIG1 (leucine rich repeats and immunoglobulin like domains 1)
- LYZ (lysozyme)
- MREG (melanoregulin)
- MYH11 (myosin heavy chain 11)
- NOX4 (NADPH oxidase 4)
- PALLD (palladin, cytoskeletal associated protein)
- PCLAF (PCNA clamp associated factor)
- PDLIM3 (PDZ and LIM domain 3)
- PLN (phospholamban)
- RGS2 (regulator of G protein signaling 2)
- RNF144A (ring finger protein 144A)
- RRM2 (ribonucleotide reductase regulatory subunit M2)
- SFRP1 (secreted frizzled related protein 1)
- SLC37A4 (solute carrier family 37 member 4)
- SOX4 (SRY-box transcription factor 4)
- SPARC (secreted protein acidic and cysteine rich)
- ST14 (ST14 transmembrane serine protease matriptase)
- SUCLG2 (succinate-CoA ligase GDP-forming subunit beta)
- SULF1 (sulfatase 1)
- TACSTD2 (tumor associated calcium signal transducer 2)
- TOP2A (DNA topoisomerase II alpha)
- UBE2C (ubiquitin conjugating enzyme E2 C)
- ZWINT (ZW10 interacting kinetochore protein)
